CPC006 VCAP 24H-BRD-K26664453-10.0
Homo sapiens, Enrichr library LINCS L1000 Chem Pert

Set type: genes differentially expressed after treatment with a drug or compound
Resource: https://clue.io/

Up-regulated or higher (24):
- ADD3 (adducin 3)
- ADH5 (alcohol dehydrogenase 5 (class III), chi polypeptide)
- AHNAK (AHNAK nucleoprotein)
- CDKN2D (cyclin dependent kinase inhibitor 2D)
- CLEC16A (C-type lectin domain containing 16A)
- CTRB2 (chymotrypsinogen B2)
- CYLD (CYLD lysine 63 deubiquitinase)
- FBXO9 (F-box protein 9)
- GABBR2 (gamma-aminobutyric acid type B receptor subunit 2)
- HSPH1 (heat shock protein family H (Hsp110) member 1)
- LIMK2 (LIM domain kinase 2)
- LMX1B (LIM homeobox transcription factor 1 beta)
- MELK (maternal embryonic leucine zipper kinase)
- NALF2 (NALCN channel auxiliary factor 2)
- NRP2 (neuropilin 2)
- PPFIBP2 (PPFIB scaffold protein 2)
- PPIA (peptidylprolyl isomerase A)
- PVR (PVR cell adhesion molecule)
- RFX1 (regulatory factor X1)
- SMYD3 (SET and MYND domain containing 3)
- TBC1D1 (TBC1 domain family member 1)
- TCF20 (transcription factor 20)
- XK (X-linked Kx blood group antigen, Kell and VPS13A binding protein)
- ZWINT (ZW10 interacting kinetochore protein)

Down-regulated or lower (9):
- SLC25A16 (solute carrier family 25 member 16)
- ASPH (aspartate beta-hydroxylase)
- P4HA2 (prolyl 4-hydroxylase subunit alpha 2)
- ODR4 (odr-4 GPCR localization factor homolog)
- C2orf72 (chromosome 2 open reading frame 72)
- GFI1B (growth factor independent 1B transcriptional repressor)
- TRAM2 (translocation associated membrane protein 2)
- CALY (calcyon neuron specific vesicular protein)
- ARL1 (ARF like GTPase 1)
